# solanine-2808

Organism: Homo sapiens
Source: Harmonizome dataset CMAP Signatures of Differentially Expressed Genes for Small Molecules
Set type: small molecule perturbation
Association: gene-small molecule associations by differential expression of gene following small molecule perturbation
Measurement: gene expression by microarray

Increased expression (98):
- ABCA1 (ATP binding cassette subfamily A member 1)
- ACADS (acyl-CoA dehydrogenase short chain)
- ACBD4 (acyl-CoA binding domain containing 4)
- ADAMTS13 (ADAM metallopeptidase with thrombospondin type 1 motif 13)
- ADRA1D (adrenoceptor alpha 1D)
- APOL6 (apolipoprotein L6)
- ARL4C (ARF like GTPase 4C)
- ASIC4 (acid sensing ion channel subunit family member 4)
- B3GNT3 (UDP-GlcNAc:betaGal beta-1,3-N-acetylglucosaminyltransferase 3)
- BAIAP3 (BAI1 associated protein 3)
- CABIN1 (calcineurin binding protein 1)
- CAMKV (CaM kinase like vesicle associated)
- CAMSAP1 (calmodulin regulated spectrin associated protein 1)
- CASP1 (caspase 1)
- CASP4 (caspase 4)
- CAVIN1 (caveolae associated protein 1)
- CCR4 (C-C motif chemokine receptor 4)
- CD3D (CD3 delta subunit of T-cell receptor complex)
- CD5L (CD5 molecule like)
- CGA (glycoprotein hormones, alpha polypeptide)
- CHRNE (cholinergic receptor nicotinic epsilon subunit)
- CLCF1 (cardiotrophin like cytokine factor 1)
- CLDN11 (claudin 11)
- CLTA (clathrin light chain A)
- COL1A1 (collagen type I alpha 1 chain)
- CPA4 (carboxypeptidase A4)
- CTDP1 (CTD phosphatase 1)
- DCAF4 (DDB1 and CUL4 associated factor 4)
- DIMT1 (DIM1 rRNA methyltransferase and ribosome maturation factor)
- DOP1B (DOP1 leucine zipper like protein B)
- EPS15L1 (epidermal growth factor receptor pathway substrate 15 like 1)
- F7 (coagulation factor VII)
- FBRS (fibrosin)
- FGF12 (fibroblast growth factor 12)
- FGF5 (fibroblast growth factor 5)
- FUT7 (fucosyltransferase 7)
- GABBR2 (gamma-aminobutyric acid type B receptor subunit 2)
- GNG7 (G protein subunit gamma 7)
- GPR21 (G protein-coupled receptor 21)
- HAND1 (heart and neural crest derivatives expressed 1)
- HFE (homeostatic iron regulator)
- HOXA6 (homeobox A6)
- HSF1 (heat shock transcription factor 1)
- INO80D (INO80 complex subunit D)
- IRF4 (interferon regulatory factor 4)
- ITGB3 (integrin subunit beta 3)
- KCNJ15 (potassium inwardly rectifying channel subfamily J member 15)
- KCNQ3 (potassium voltage-gated channel subfamily Q member 3)
- KDM8 (lysine demethylase 8 (putative))
- KIAA0319L (KIAA0319 like)
- LAPTM5 (lysosomal protein transmembrane 5)
- LRRC37BP1 (leucine rich repeat containing 37B pseudogene 1)
- LSP1 (lymphocyte specific protein 1)
- LTBP4 (latent transforming growth factor beta binding protein 4)
- MAFF (MAF bZIP transcription factor F)
- MAPRE3 (microtubule associated protein RP/EB family member 3)
- MIR9-1HG (MIR9-1 host gene)
- MYL11 (myosin light chain 11)
- NEB (nebulin)
- NECAB2 (N-terminal EF-hand calcium binding protein 2)
- NOS1AP (nitric oxide synthase 1 adaptor protein)
- NPR1 (natriuretic peptide receptor 1)
- NR3C2 (nuclear receptor subfamily 3 group C member 2)
- NR4A1 (nuclear receptor subfamily 4 group A member 1)
- NXPH4 (neurexophilin 4)
- OGFR (opioid growth factor receptor)
- ONECUT2 (one cut homeobox 2)
- OSBPL7 (oxysterol binding protein like 7)
- PADI1 (peptidyl arginine deiminase 1)
- PDHA2 (pyruvate dehydrogenase E1 subunit alpha 2)
- PFKFB2 (6-phosphofructo-2-kinase/fructose-2,6-biphosphatase 2)
- PLA2G6 (phospholipase A2 group VI)
- PLCD1 (phospholipase C delta 1)
- PLXNB1 (plexin B1)
- PYY (peptide YY)
- RAB3IL1 (RAB3A interacting protein like 1)
- RASGRF1 (Ras protein specific guanine nucleotide releasing factor 1)
- RELB (RELB proto-oncogene, NF-kB subunit)
- RETN (resistin)
- RFX2 (regulatory factor X2)
- RIMS2 (regulating synaptic membrane exocytosis 2)
- RUSC2 (RUN and SH3 domain containing 2)
- SERPINA7 (serpin family A member 7)
- SLC22A14 (solute carrier family 22 member 14)
- SLIT2 (slit guidance ligand 2)
- SNCA (synuclein alpha)
- SNRK (SNF related kinase)
- SOCS7 (suppressor of cytokine signaling 7)
- TBL1Y (transducin beta like 1 Y-linked)
- TBXA2R (thromboxane A2 receptor)
- TEDAR (terminal epidermal differentiation associated RNA)
- TICAM1 (TIR domain containing adaptor molecule 1)
- TRIM31 (tripartite motif containing 31)
- TTLL4 (tubulin tyrosine ligase like 4)
- UPB1 (beta-ureidopropionase 1)
- USP46 (ubiquitin specific peptidase 46)
- WHRN (whirlin)
- ZNF518A (zinc finger protein 518A)

Decreased expression (98):
- ABHD3 (abhydrolase domain containing 3, phospholipase)
- ADGRE5 (adhesion G protein-coupled receptor E5)
- AKIP1 (A-kinase interacting protein 1)
- ALKBH4 (alkB homolog 4, lysine demethylase)
- ANKRA2 (ankyrin repeat family A member 2)
- ANKS1A (ankyrin repeat and sterile alpha motif domain containing 1A)
- AP5M1 (adaptor related protein complex 5 subunit mu 1)
- ARRB2 (arrestin beta 2)
- BCL10 (BCL10 immune signaling adaptor)
- BCL2L13 (BCL2 like 13)
- BMP4 (bone morphogenetic protein 4)
- CBX4 (chromobox 4)
- CCNE1 (cyclin E1)
- CD81 (CD81 molecule)
- CHKB (choline kinase beta)
- CRY2 (cryptochrome circadian regulator 2)
- CYP2J2 (cytochrome P450 family 2 subfamily J member 2)
- DCAF13 (DDB1 and CUL4 associated factor 13)
- DCK (deoxycytidine kinase)
- DNAL4 (dynein axonemal light chain 4)
- EDC3 (enhancer of mRNA decapping 3)
- EPB41L5 (erythrocyte membrane protein band 4.1 like 5)
- EPHA2 (EPH receptor A2)
- FADD (Fas associated via death domain)
- FAIM (Fas apoptotic inhibitory molecule)
- FAM86C1P (family with sequence similarity 86 member C1, pseudogene)
- FPGS (folylpolyglutamate synthase)
- GAMT (guanidinoacetate N-methyltransferase)
- GHR (growth hormone receptor)
- GMCL1 (germ cell-less 1, spermatogenesis associated)
- GOLGA7 (golgin A7)
- GPRASP1 (G protein-coupled receptor associated sorting protein 1)
- GUSBP3 (GUSB pseudogene 3)
- H1-3 (H1.3 linker histone, cluster member)
- H2AC25 (H2A clustered histone 25)
- HIRA (histone cell cycle regulator)
- HSD17B1 (hydroxysteroid 17-beta dehydrogenase 1)
- ITPKB (inositol-trisphosphate 3-kinase B)
- KCTD20 (potassium channel tetramerization domain containing 20)
- KLHL27 (kelch like family member 27)
- L2HGDH (L-2-hydroxyglutarate dehydrogenase)
- LGR4 (leucine rich repeat containing G protein-coupled receptor 4)
- LOC390998
- LRRC61 (leucine rich repeat containing 61)
- LY6D (lymphocyte antigen 6 family member D)
- LZTR1 (leucine zipper like post translational regulator 1)
- MEIS2 (Meis homeobox 2)
- MFF (mitochondrial fission factor)
- MKNK2 (MAPK interacting serine/threonine kinase 2)
- MLYCD (malonyl-CoA decarboxylase)
- NAP1L2 (nucleosome assembly protein 1 like 2)
- NBEAL2 (neurobeachin like 2)
- NDFIP1 (Nedd4 family interacting protein 1)
- NDUFA7 (NADH:ubiquinone oxidoreductase subunit A7)
- NDUFS7 (NADH:ubiquinone oxidoreductase core subunit S7)
- NKAIN1 (sodium/potassium transporting ATPase interacting 1)
- NPY1R (neuropeptide Y receptor Y1)
- PARD6B (par-6 family cell polarity regulator beta)
- PCBP4 (poly(rC) binding protein 4)
- PEX13 (peroxisomal biogenesis factor 13)
- PHC1 (polyhomeotic homolog 1)
- PIP4K2B (phosphatidylinositol-5-phosphate 4-kinase type 2 beta)
- PIP5K1A (phosphatidylinositol-4-phosphate 5-kinase type 1 alpha)
- PLA2G12A (phospholipase A2 group XIIA)
- PPIP5K1 (diphosphoinositol pentakisphosphate kinase 1)
- PTPN3 (protein tyrosine phosphatase non-receptor type 3)
- RAD51AP1 (RAD51 associated protein 1)
- RCBTB1 (RCC1 and BTB domain containing protein 1)
- RPIA (ribose 5-phosphate isomerase A)
- SAYSD1 (SAYSVFN motif domain containing 1)
- SGTA (small glutamine rich tetratricopeptide repeat co-chaperone alpha)
- SLC26A2 (solute carrier family 26 member 2)
- SLC35C1 (solute carrier family 35 member C1)
- SMPD2 (sphingomyelin phosphodiesterase 2)
- SPATA7 (spermatogenesis associated 7)
- SPIDR (scaffold protein involved in DNA repair)
- TAF4B (TATA-box binding protein associated factor 4b)
- TMEM209 (transmembrane protein 209)
- TNKS2 (tankyrase 2)
- TRIM45 (tripartite motif containing 45)
- UBE2D4 (ubiquitin conjugating enzyme E2 D4)
- ULBP2 (UL16 binding protein 2)
- USP18 (ubiquitin specific peptidase 18)
- VPS54 (VPS54 subunit of GARP complex)
- WDR3 (WD repeat domain 3)
- YTHDF3 (YTH N6-methyladenosine RNA binding protein F3)
- ZBED1 (zinc finger BED-type containing 1)
- ZBTB25 (zinc finger and BTB domain containing 25)
- ZBTB3 (zinc finger and BTB domain containing 3)
- ZFYVE16 (zinc finger FYVE-type containing 16)
- ZMYM3 (zinc finger MYM-type containing 3)
- ZNF248 (zinc finger protein 248)
- ZNF350 (zinc finger protein 350)
- ZNF480 (zinc finger protein 480)
- ZNF639 (zinc finger protein 639)
- ZNF652 (zinc finger protein 652)
- ZNF675 (zinc finger protein 675)
- ZNF721 (zinc finger protein 721)
